Organism: Homo sapiens
Source: Harmonizome dataset Tahoe Therapeutics Tahoe 100M Perturbation Atlas
Set type: drug perturbation
Association: gene-drug perturbation associations by differential expression of gene following drug perturbation
Measurement: gene expression by RNA-seq

Increased expression (100):
AKAP12, TXNRD1, GRAMD1B, ERRFI1, KPNA4, TRIO, TFPI2, PABPC1, TPM3, ITGB1, STAT1, POLR2A, HSP90AB1, KDM2A, ZFAND3, ADAR, RTN4, EEF1A1, PRKDC, KTN1, PTK2, YWHAZ, SMURF2, IGF2BP3, EEF2,
OSMR, PDE4D, MACF1, XPO1, NIPBL, SLC2A3, JMJD1C, IGF1R, DOCK5, SMAD3, YBX3, SEMA3C, MKI67, FBXO11, PPP6R3, CSDE1, LRPPRC, MYH9, PTPN12, HERC4, TRIP12, IL6ST, PHIP, PUM2, CSNK1A1,
POTEF, VMP1, EML4, USP34, NFAT5, RAD51B, SYNE2, SIPA1L1, SMCHD1, RICTOR, EIF4G3, EXOC6B, LATS2, ERO1A, LUC7L2, MED13L, KMT2C, RERE, CDK17, EIF2AK2, CCNL1, NF1, ITGA2, ASH1L, ACTR2,
ERC1, IPO7, UBE2H, SPRED2, CAPZA1, SENP6, RB1CC1, IMMP2L, SLC38A2, ANKRD17, WDR43, NFE2L2, RAB10, HIVEP2, ARID1A, SLC4A7, NUFIP2, YAP1, PCBP2, RBM39, SRGAP1, GATAD2B, THSD4, SINHCAF, BIRC2

Decreased expression (100):
- GAPDH (glyceraldehyde-3-phosphate dehydrogenase)
- TMSB10 (thymosin beta 10)
- RPS3 (ribosomal protein S3)
- PTMA (prothymosin alpha)
- RPL37A (ribosomal protein L37a)
- RPS12 (ribosomal protein S12)
- RPL26 (ribosomal protein L26)
- RPL23 (ribosomal protein L23)
- RPS8 (ribosomal protein S8)
- TPT1 (tumor protein, translationally-controlled 1)
- MT2A (metallothionein 2A)
- RPL36 (ribosomal protein L36)
- RPS19 (ribosomal protein S19)
- RPS21 (ribosomal protein S21)
- RPS29 (ribosomal protein S29)
- RPLP2 (ribosomal protein lateral stalk subunit P2)
- RPL12 (ribosomal protein L12)
- RPS27 (ribosomal protein S27)
- RPL9 (ribosomal protein L9)
- RPL31 (ribosomal protein L31)
- RPS10 (ribosomal protein S10)
- RPS27A (ribosomal protein S27a)
- RPLP1 (ribosomal protein lateral stalk subunit P1)
- RPS15 (ribosomal protein S15)
- RPL11 (ribosomal protein L11)
- RPS6 (ribosomal protein S6)
- RPL37 (ribosomal protein L37)
- RPL19 (ribosomal protein L19)
- RPL35A (ribosomal protein L35a)
- RPS17 (ribosomal protein S17)
- FTL (ferritin light chain)
- RPL32 (ribosomal protein L32)
- RPL18 (ribosomal protein L18)
- RPL34 (ribosomal protein L34)
- RPS24 (ribosomal protein S24)
- ITPR2 (inositol 1,4,5-trisphosphate receptor type 2)
- AEBP2 (AE binding protein 2)
- RPL27 (ribosomal protein L27)
- RPL17-C18orf32 (RPL17-C18orf32 readthrough)
- RPL5 (ribosomal protein L5)
- RPL28 (ribosomal protein L28)
- RPL13A (ribosomal protein L13a)
- RPL36A (ribosomal protein L36a)
- RPL7A (ribosomal protein L7a)
- RPL8 (ribosomal protein L8)
- RPS14 (ribosomal protein S14)
- RPL38 (ribosomal protein L38)
- RPS16 (ribosomal protein S16)
- RPS13 (ribosomal protein S13)
- RPS25 (ribosomal protein S25)
- ACTG1 (actin gamma 1)
- RPS4X (ribosomal protein S4 X-linked)
- RPL35 (ribosomal protein L35)
- RPS23 (ribosomal protein S23)
- RACK1 (receptor for activated C kinase 1)
- WNT2B (Wnt family member 2B)
- NACA (nascent polypeptide associated complex subunit alpha)
- RPS11 (ribosomal protein S11)
- PRELID2 (PRELI domain containing 2)
- GPX4 (glutathione peroxidase 4)
- NEK10 (NIMA related kinase 10)
- INTS6 (integrator complex subunit 6)
- GBE1 (1,4-alpha-glucan branching enzyme 1)
- EIF1 (eukaryotic translation initiation factor 1)
- SEC61G (SEC61 translocon subunit gamma)
- RPS2 (ribosomal protein S2)
- STYK1 (STY kinase 1)
- RPS20 (ribosomal protein S20)
- TRIM59 (tripartite motif containing 59)
- ATP5F1E (ATP synthase F1 subunit epsilon)
- MT1E (metallothionein 1E)
- HSPA5 (heat shock protein family A (Hsp70) member 5)
- SEM1 (SEM1 26S proteasome subunit)
- RPL21 (ribosomal protein L21)
- UQCRB (ubiquinol-cytochrome c reductase binding protein)
- S100A11 (S100 calcium binding protein A11)
- COX7A2 (cytochrome c oxidase subunit 7A2)
- S100A9 (S100 calcium binding protein A9)
- GSTP1 (glutathione S-transferase pi 1)
- TOMM7 (translocase of outer mitochondrial membrane 7)
- RPL7 (ribosomal protein L7)
- LAMTOR5 (late endosomal/lysosomal adaptor, MAPK and MTOR activator 5)
- S100A10 (S100 calcium binding protein A10)
- CALR (calreticulin)
- PFN1 (profilin 1)
- RYR3 (ryanodine receptor 3)
- PPDPF (pancreatic progenitor cell differentiation and proliferation factor)
- SLC25A5 (solute carrier family 25 member 5)
- LMNA (lamin A/C)
- UBA52 (ubiquitin A-52 residue ribosomal protein fusion product 1)
- RCC1 (regulator of chromosome condensation 1)
- HSPB1 (heat shock protein family B (small) member 1)
- SF3B6 (splicing factor 3b subunit 6)
- NME2 (NME/NM23 nucleoside diphosphate kinase 2)
- GCNA (germ cell nuclear acidic peptidase)
- RPLP0 (ribosomal protein lateral stalk subunit P0)
- C1S (complement C1s)
- COX4I1 (cytochrome c oxidase subunit 4I1)
- BTN3A3 (butyrophilin subfamily 3 member A3)
- COX5B (cytochrome c oxidase subunit 5B)

Gene list: Eplerenone_NCI-H23
Eplerenone perturbation in NCI-H23 cell line (Tahoe Therapeutics)
